Organism: Homo sapiens
Source: Enrichr library LINCS L1000 Chem Pert
Set type: genes differentially expressed after treatment with a drug or compound
Resource: https://clue.io/

Up-regulated or higher (83):
AAMDC, ADD3, AHR, ARMCX1, ATM, ATP5MC2, BEX1, C1RL, C3, CAMLG, CCN2, CCNB1IP1, CCNG2, CD52, CDIPT, CDK19, CFD, CMC4, CNPY3, COL11A1, CREBL2, DUSP6, EIF4B, FAXDC2, FOXO4,
GABARAPL1, GOLGA8H, GUSBP3, H2AC6, H2BC5, HLA-DPA1, HLA-DRA, HLA-DRB1, HMOX1, HSD17B11, IDS, IGBP1, KLF2, KLF6, KLHL24, LAMP2, LETMD1, LPAR6, MAGED2, MARCKS, NFE2L1, NPIPB3, NPTX2, NUPR1, ORAI3,
PAN2, PGGHG, PGLS, PIK3IP1, PLXNB2, POLD4, POLR1D, PSAP, PSCA, QPCT, RARRES1, RCBTB2, RPL22, SAT1, SCNN1A, SH3BGRL, SKAP2, SLC25A6, SLC35E2B, SLC38A2, SNHG32, STX7, SULT1A1, TCTA, TPP1,
TSC22D3, TSPAN4, TUG1, TXNIP, VAT1, YBX3, YIPF3, ZNF91

Down-regulated or lower (70):
AK1 AK4 ALDH1A2 ANP32E ARL4C CA2 CALR CCL2 CCT5 CDC25A CDC6 CENPU COL3A1 COL5A1 COL6A2 CXCL1 DDX21 DTL EEF1A2 ENAH EREG FABP1 FABP5 FEN1 FOSL1
G0S2 GAL GATA2 GINS2 GPD1L GPI HEPH HES1 HIGD1A IGFBP3 LMNB1 LTF MALL MCM10 MCM2 MCM3 MCM4 MCM6 MMP12 MYBL2 NES NOLC1 PCNA PDGFRA PDSS1
PFKFB3 PMP22 PNP POLE2 PSMD12 PSPH RFC4 RRM2 SDC1 SERPINE2 TFRC TRIP13 TUBB4B TUBB6 TUBG1 UCHL5 VRK1 WNT5A XK ZEB1

Gene set: LJP006 HCC515 24H-ZSTK-474-10
